# Strophanthidin

Organism: Homo sapiens
Source: Enrichr library LINCS L1000 Chem Pert Consensus Sigs
Set type: genes differentially expressed after treatment with a drug or compound
Resource: https://maayanlab.cloud/sigcom-lincs/#/Download

Up-regulated or higher (246):
ABLIM1, ADGRG6, AKIRIN1, ALCAM, AMOTL2, ANXA1, ANXA3, AOX1, APLP2, AREG, ARHGAP29, ARID4B, ATF1, ATF3, ATP1B1, ATP1B3, ATP6V0B, AZU1, BMP2, BRD2, BRD4, BTG1, BTG3, C7, CASP2,
CCDC47, CCL19, CCL2, CCL20, CCN1, CCN2, CCNL1, CD302, CD55, CD93, CDC25A, CDK5R1, CDKN1A, CFH, CFI, CHIC2, CHSY1, CKS2, CLDN1, CLEC11A, CLEC2B, CLIC5, CLK4, CLU, COL11A1,
COQ10B, CPM, CRABP1, CRK, CST6, CTSG, CTSV, CXADR, CXCL1, CXCL2, CXCL8, CYP27B1, DCP1A, DDX21, DEFA4, DIO1, DNMBP, DUSP6, EDN1, EFEMP1, EGR1, EGR3, EIF5A, ELANE, ELF1,
EMP1, EMP3, EPHA2, EREG, ETS2, F2RL1, F3, FASTKD5, FCN1, FGF9, FNDC3B, FOS, FOSB, FOSL1, FUBP1, GABPB1, GAD1, GADD45B, GLA, GLIPR1, GLS, GNAS, GPRC5A, GSTM3, HBEGF,
HEATR1, HES1, HHEX, HLA-DQA1, ID1, ID2, ID4, IER2, IER3, IFI27, IGF2BP2, IGFBP4, IKZF1, IL6, IL6ST, INSR, ITGAV, JMJD1C, JUN, JUNB, KAT6A, KBTBD2, KCNJ15, KDM5A, KHDC4,
KLF10, KLF6, KLK10, KLK5, KRT23, KRT5, KYNU, LAMP5, LEPROT, LIPG, LRRFIP1, MAFF, MAP1LC3B, MBNL1, MCL1, MCTP1, MDM2, MECOM, MMP9, MS4A1, MT1E, MT1F, MT1G, MT1H, MT1HL1,
MT1X, MXRA5, MYO1B, NAA15, NFAT5, NFKBIA, NFKBIB, NPC2, NR2F2, NR4A1, NR4A2, NR4A3, NUP58, PBX3, PEG3, PER2, PHACTR2, PHLDA1, PLAUR, PLOD2, PMAIP1, PNISR, PPP1R15A, PSPC1, PSTPIP2,
PTBP2, PTGS2, RAB11FIP1, RAB7A, RAPGEF2, RBM15, RBM25, RBMS1, RBP1, RELB, RGCC, RGS16, RNASE3, RSRC2, RSRP1, RYBP, S100A7, S100A8, S100A9, SAT1, SCAF8, SDC2, SERPINA3, SERPINB2, SERPINB9,
SERPING1, SFPQ, SFRP1, SINHCAF, SLC19A2, SLC30A1, SLC31A2, SLC35D1, SMAD3, SNAPC1, SOSTDC1, SOX17, SPAG9, SPRY1, SPTBN1, SRSF10, SRSF11, STK17A, STOM, SWAP70, TACSTD2, TCF7L2, TCL1A, TENT5A, TFPI2,
TGFB2, THBD, THBS1, TIPARP, TM9SF3, TNFAIP3, TNFRSF12A, TOR1AIP1, TSC22D2, TUFT1, TXNIP, TXNL4B, UFM1, VAMP1, VSNL1, VTCN1, WWC2, YES1, YRDC, ZBED2, ZFP36L2

Down-regulated or lower (240):
CETN2 ELMO3 TMEM97 XBP1 PYGL GMPPA RPS6KA2 PGGHG PPP1R3C COLEC12 PWWP3A HSPA8 TNNC2 TALDO1 CLEC7A TYK2 TBL1X STEAP3 DNMT3B CAVIN3 ACTG2 CRELD2 SYNM DNAJC12 SCD
PLGRKT THYN1 TBC1D16 RPS4Y1 CBS HSPA6 CHMP4A WASHC3 CEBPA PPP1R11 ST18 FDFT1 NQO2 AIMP2 DPP4 CDKN2C C1QA GTPBP2 BNIP3 ABCB6 NUP37 WIPI1 ATP1A2 RNF187 C1QB
NUDT2 APEX1 SHMT2 AMDHD2 AHNAK2 RAMP1 CBR3 NOL3 ECI2 ACD TYMP AKR1B1 RPP40 MTHFD2 CRISP3 PKM ATMIN CES2 PDLIM3 BEX3 HS1BP3 SULT1C2 INTS3 MB CYBC1
HMGCR SLC2A5 TRAF5 CEACAM5 SRR PNMA2 PITX2 KCNS3 ALDOC FUT8 BLVRA TRMT1L MUC5B FAM114A1 DES BPHL MAF ZNF189 ANXA4 EPHX2 POP4 NFU1 EGLN3 SLC37A4 NUPR1
ZCCHC24 GALNT12 CSK DAPK1 NSDHL ZDHHC11 MSRB1 HERPUD1 AKR1C3 BRCA1 ALOX5 ASCC2 IFT27 TSEN2 DDIT4 RMND5B RNF167 NKX3-1 PTPRN2 PSMD4 PPFIBP2 CLDN10 PCK2 SIRT5 SLC6A8
IMP3 CBY1 HPCAL1 EIF4EBP1 PRUNE2 RNASE6 COG2 HPGD DNPH1 ATP2C2 HSPA1A GCLM NTHL1 ABHD4 ACOT13 CX3CR1 ASMTL ASTN2 COL6A1 WNT5A PAEP FAM86B1 MLPH FCGBP C2CD5
ABCC3 PTP4A3 CHMP7 ORC3 COA3 FGGY PSAT1 CBR1 DNAJB1 TOM1L1 DMBT1 HMG20B RALGDS NAGK HILPDA DPYSL2 CLGN PCSK1 PLEKHF1 EHMT2 PDGFA UBL4A MYBPC1 G6PD NIPSNAP1
KEAP1 DNAJB2 CRYZL1 HAUS4 SMAD1 B4GAT1 SH3GLB2 STAMBP STATH PFKP DIXDC1 IDH1 TTLL1 NMRK1 XPOT PHYH ZNF302 TST TBC1D31 AKR1B10 COMMD3 SORBS1 ADGRG2 PHGDH NQO1
HAX1 TSPAN8 PAAF1 PMM1 ADAM12 BLVRB POLR3B PLN SPATA20 NIT2 CANT1 ASNS ENO2 ADSL HMOX1 CHGB KDELR3 BIN1 ZNF688 EEF1A2 AMACR AMZ2 LDAH MPI KCNN2
CARD10 RRS1 TUBB2A TWF2 IMPA2 SCO2 TRIB3 EIF5 SERPINB6 AGAP1 CDK5RAP3 PIR ZNF32 PDE4DIP MSMB
